Set: PH-797804
Species: Homo sapiens
Database: Enrichr library LINCS L1000 Chem Pert Consensus Sigs
Set type: genes differentially expressed after treatment with a drug or compound
Resource: https://maayanlab.cloud/sigcom-lincs/#/Download

Up-regulated or higher (245):
ACKR1 ACOT7 ACSF2 ACSL3 ACTN4 ADAMDEC1 ADAMTS1 ADGRF5 ADGRL4 ADH1B ADIPOQ ADIRF AHCY AKAP12 AKR1B1 ALDH1A1 ALDH7A1 ALDOB AMOTL2 ANPEP ANXA1 ANXA3 AOC3 AP1S2 AP2M1
ARHGAP29 ARID5B ARNT2 ASPH ATP6V0E2 ATXN10 BAD BASP1 CALD1 CAMK2N1 CAPG CAST CAV1 CAV2 CBX6 CCDC85B CCL19 CCL5 CCL8 CCN1 CCNB1 CCP110 CD209 CD40 CD59
CDC42EP3 CDCP1 CEBPA CFD CHN1 CKS1B CLEC10A CLIC2 CLIC3 CNN3 COL15A1 CORO1B CPE CPVL CRISP3 CRYBG1 CSGALNACT1 CST3 CTBP2 CTSC CTSZ CXCL10 CXCL11 CXCL13 CXCL9
CYBRD1 CYFIP2 CYP26B1 DAB2 DAXX DEK DNM1 DPYD DPYSL2 ECT2 EFEMP1 ELMO1 ESPL1 EXOSC4 F13A1 FADS3 FAM13A FERMT2 FGFR2 FGL2 FKBP4 FLNA FMO1 FOLR1 FZD6
GATM GBP1 GLUL GNA11 GNG11 GPC3 GPD1L GPRC5B GPX1 GPX3 GSTA1 GZMA HHEX HLTF HMGCS2 HOXB7 HSPA4 IARS2 ID1 IDO1 IGFBP5 IGFBP6 IPCEF1 IQCE IQGAP2
KCNN4 KDELR3 KIF14 KIF2C KRT7 KRT8 KRT81 LGALS1 LGR5 LMO4 LOXL1 LPAR6 LYZ MAGEA3 MAGEA6 MAL MAOA MAP3K5 MARCKS MDFIC MECOM MET MFF MMD MS4A6A
MYO6 NACC2 NEDD9 NELL2 NF2 NMU NRN1 NRP1 NUAK1 NUSAP1 ORC1 P4HTM PAK1 PCDH9 PCK1 PCOLCE2 PDE2A PDE8B PDGFRL PDK4 PEG10 PFKP PGAP3 PIGB PIR
PITPNC1 PLA2G4A PLEKHF2 PLOD2 PLS3 PLXNA1 PLXNB2 PLXNC1 PPL PPP3CA PRAME PRKX PSCA PTGER3 PTGER4 PXN RAB13 RALB RARRES1 RNASE1 RNF167 RPS6KA2 RRM2 RRS1 RTN1
SAMD4A SECTM1 SERPINE2 SFRP1 SGCE SH3BP4 SHC1 SHTN1 SLC39A14 SLC7A5 SMARCA2 SNAI2 SNX10 SNX11 SPATS2L SPINT2 SPOCK1 SPP1 SPTBN1 SRPX STAP1 STC1 SUMO3 SUV39H1 SVIL
TADA3 TCEAL9 TENT5A TESK1 TFEC TFPI2 TGFB1 TIMM22 TLE5 TMEM106B TMEM135 TSPAN4 UGP2 UGT2B28 VAV3 VEGFC WFDC2 YME1L1 ZBTB16 ZWINT

Down-regulated or lower (246):
PRDX2, ELF3, CCND2, BBOX1, STT3A, MARCKSL1, KRT23, HK2, BCHE, PLIN2, DOK5, IER5, PLP1, GTPBP3, DNAJB9, IFITM1, GSTZ1, COL16A1, KCNE4, KLK13, CXCL5, PLBD1, NCBP1, HAL, CYB561,
SPON2, TPPP3, UCHL3, SLC16A6, ZNF160, ZMAT3, MYBPC1, SH3BGR, AQP3, GALNT1, PTPRE, DNAJA3, FKBP11, SV2C, EPHA3, POLE3, FMOD, PTX3, CXCL12, IER3IP1, ADM, HMOX1, ZBTB10, HLA-B, PMP2,
ELN, TLE4, STAP2, GUSB, ATP5MG, LCN2, MCOLN1, NDRG4, TLR4, CALCA, ICAM2, ATP6V1G1, RABGGTB, SPON1, SCG5, THBS2, CLDN3, ATP5PD, CALML3, DSG1, PRKCQ, EXT1, SLC2A1, STK38, KLK11,
RBP1, CASP10, KLF2, ACAT2, ALOX5, KDM3A, HERPUD1, SNAPC1, JMJD6, TMEM45A, NAT1, ELOB, GSTA4, JPT1, SECISBP2, HLA-C, SERPINB4, ISLR, IL13RA2, CEACAM5, LYPD1, LSM5, HLA-DQA1, FBXW12, ABCA12,
DSP, MAFF, LY6D, NPIPB3, SERPINB3, PTS, HAT1, CHI3L1, ADO, FABP5, SPIN1, NAMPT, CTH, SEC61B, NEU1, DLK1, SRPX2, BPIFA1, GAB2, PELI1, SPINK1, SPRR2B, XBP1, PRKD1, GPX2,
SFTPB, AK1, FLG, SERINC5, SFTPA2, SERPINA1, TEX10, AMDHD2, MAST2, SPRR1A, SPOCK2, MYH10, PLEKHA5, SUPV3L1, LAPTM4A, TNIP1, CDSN, MAB21L2, TCF7, BAALC, RPS25, CNOT4, TMEM41B, INAVA, COX7A2,
PNMA2, NRIP3, TMEM38B, FEZ1, ARMCX3, DIPK1A, COX4I1, TCTN2, CYTL1, PPIF, CA12, IFRD1, SPCS3, S100A7, BGN, METRN, RAB11FIP1, NFATC3, CLK4, PTCH1, AGT, OPHN1, RPS8, DDX42, RUBCNL,
WSB1, S100A8, UGCG, LAMP5, CYB5R2, DLX2, KRT1, ZNF44, SLC31A1, KDM5A, SFRP4, DNAJC12, SATB2, CHD7, MUC5B, PPP1R3C, ASCL1, SESN1, TNFSF9, RHOB, TTC39A, EIF1, PTGDS, ECM1, NFAT5,
IFI6, IKBKE, DNAJC10, SCD5, INHBA, CLIC5, MFAP2, PAPSS2, FXYD3, NUP85, SNAP25, C3, FN1, TNFAIP3, SCRG1, HILPDA, FRZB, CCL20, ESR1, IL24, PCSK1, CEBPB, PENK, PRPF4, EIF3F,
RALA, CXCL8, DDIT3, TMEM208, CYP39A1, STIMATE, BARD1, IL36G, CRYAB, PHLDA1, HOPX, CDK17, RNH1, ATP8B1, NUTF2, SOAT1, EIF5, RREB1, RPL36, TIMM8B, SERPINA3
